Organism: Rattus norvegicus
Source: Enrichr library DrugMatrix
Set type: genes differentially expressed in rat or human cells and tissues after a compound
Resource: https://ntp.niehs.nih.gov/drugmatrix/

Up-regulated or higher (308):
Abcb11, Abcc2, Acaa2, Acadm, Acadvl, Acsl3, Acta2, Adamts1, Adtrp, Akr1a1, Akr1d1, Alas2, Amacr, Ap2m1, Apoa5, Apoc1, Apoe, Arf5, Arl4a, Arl8b, Armcx3, Asgr1, Asgr2, Aspg, Tat,
Atf3, Atosa, Atp1b1, Atp5mc2, Azgp1, Bag3, Bhlhe40, Bsg, Btg2, C1qa, C4bpa, C5h1orf210, Ca3, Calm2, Ccl6, Ccnl1, Cd63, Cdk1, Cdkn1a, Cdo1, Ceacam1, Cebpa, Cebpd, Cela1, Chac1,
Chka, Cldn3, Clec4f, Clk4, Cltc, Clu, Cmbl, Cmpk1, Col18a1, Comt, Cope, Cops4, Coq3, Cox5a, Cox7b, Cpeb4, Crem, Crot, Csad, Cstb, Cth, Ctsc, Ctsl, Cxcl1, Cyb5a,
Cycs, Cyp17a1, Cyp2c6, Cyp2e1, Cyp3a18, Cyp3a23-3a1, Cyp4f6, Cyp51, Dcxr, Decr1, Depp1, Uox, Dus1l, Dusp11, Dusp5, Dusp8, Eef2, Egr1, Eif4a1, Emc3, Enc1, Ephx1, Erp29, Exosc4, Fabp1,
Fabp7, Fah, Fahd2a, Fcgrt, Fh, Fmo3, Fos, Ftcd, G0s2, G3bp2, Gadd45a, Gamt, Gchfr, Gck, Gckr, Gclc, Gdf15, Gdi2, Ggh, Gjb1, Gnpnat1, Grpel1, Gsta2, Gstm1, H1f0,
Hadh, Herpud1, Hmgcr, Hmgcs1, Hmox1, Hp, Hpn, Hsd17b10, Hsd17b2, Hsd17b6, Hspa5, Hspa8, Hspb8, Hspe1, Hypk, Id2, Ier2, Ifrd1, Il4r, Itih3, Itm2c, Ivd, Jun, Junb, Kcna2,
Kdelr2, Khk, Klf6, Klf9, Lamtor1, Laptm4b, Ldha, Ldhal1, LOC120101643, LOC302085, Lrp11, Lurap1l, Map2k5, Mapk6, Mat1a, Mbl1, Mfsd2a, Mgat1, Mif, Mpc1, Mrpl17, Mtus1, Ndel1, Ndufb8, Ndufs7,
Ndufv2, Nedd8, Nfe2l2, Ninj1, Nipsnap1, Nme1, Nme2, Npm1, Nqo1, Nudt4, Nupr1, Os9, Osgin1, P4hb, Papolb, Parp16, Pck1, Pdcd2, Pdia3, Pdia5, Pdk4, Pemt, Per1, Pfdn5, Plg,
Plk2, Pnpla2, Pnrc1, Ppp1r3c, Ppp2ca, Prdx1, Prdx4, Prodh2, Prph, Psma2, Psmb3, Psmb7, Psmc2, Psme1, Pttg1ip, Rack1, Rassf1, Rbm39, Rdh16, Rdh5, Retreg1, Rida, Rnf139, Rnls, Rpl10,
Rpl10a, Rpl12, Rpl32, Rpl35a, Rpl39, Rpl6, Rpp14, Rps10, Rps11, Rps15, Rps17, Rps20, Rpsa, Sar1b, Scarb1, Sds, Sec22b, Sec31a, Selenof, Serf2, Serpina10, Serpina3m, Slc16a1, Slc19a2, Slc22a18,
Slc22a7, Slc25a25, Slc38a2, Slc39a4, Slc3a2, Slc6a13, Smad5, Snx5, Sod1, Sod2, Spp2, Srsf5, Stmn1, Stradb, Suclg1, SULT1C1, Sult1e1, Sumo3, Swi5, Tagln2, Tarbp2, Tceal9, Tent2, Tfrc, Tgfbr1,
Tgif1, Tgm2, Timm10, Timm13, Timm23, Tmbim6, Tmed2, Tmem176a, Tmem97, Tnfrsf12a, Tob2, Tpm4, Tpt1, Trak2, Trib1, Tsc22d3, Tsku, Tst, Ttn, Tuba1b, Ube2b, Ube2g2, Ubl3, Ugdh, Ugt2b15,
Use1, Vmp1, Vtn, Wbp2, Zfp189, Zfp354a, Zfp36, Zfp36l1

Down-regulated or lower (292):
Abhd14b Acly Acox1 Acox2 Acp2 Acsl1 Acss2 Adh1c Adhfe1 Adi1 Adipor2 Adora3 Ahcy Akr1c14 Akt1 Alb Alcam Aldh3a2 Aldh6a1 Amfr Ang Apcs Apoa1 Apoa2 Apoo
Arg1 As3mt Atp5f1a Atp5f1c Atp5mc1 Atp5mc3 Atp5po Avpr1a Banf1 Bcap31 Bckdhb Bkgd Bri3 C13h1orf115 C18h18orf32 C1s C3 C4bpb C9 Canx Carhsp1 Cbs Cdh1 Cdh17 Cert1
Ces1c CES5 Cfi Chmp5 Chpt1 Chst10 Cideb Cisd1 Clp1 Clta Cops9 Copz1 Cp Cpb2 Crym Ctdsp1 Ctsf Cul3 Cxcl12 Cxxc5 Cyp1a2 Cyp2c11 Cyp2c22 Cyp7a1 Dab2ip
Dars1 Dgat2 Dhrs3 Dhtkd1 Diaph1 Dmgdh Dpyd Dpys Dstn Dynlt3 Ebp Ebpl Eci3 Eef1b2 Ei24 Eif5b-ps1 Enpp1 Enpp2 Esd F10 F5 Fads1 Fads2 Fam120a Fasn
Fbxo9 Fetub Fmo5 Fth1 Furin G6pc1 Gabarap Gars1 Gbe1 Gc Ghdc Gk Glod5 Gls2 Glul Glyatl2 Gnmt Grhpr Gsap Gspt1 Gsta3 Gstt3 Gusb Gys2 Hacl1
Hectd1 Hhex Hibadh Hmga2 Hmgn1 Hnrnpk Hnrnpm Hprt1 Hrg Hsbp1 HSD3B Ibsp Icam1 Igfbp3 Immt Inhbe Inmt Ip6k1 Irf7 Itih4 Kank1 Kdelr1 Pnp Kmo Larp4b
Lman1 LOC100910973 LOC120102456 LOC679725 Lrp1 Lrpprc Lypla1 Mal2 Marchf6 Mcrip2 Me1 Mgat3 Mgst1 Micos10 Mlycd Mmp2 Mogs Mpnd Mrpl15 Mrpl16 Mrpl18 Mrpl30 Mrpl41 Mrps28 Mrps35
Msrb1 Mtch2 Nap1l4 Naxd Ndufb5 Ndufb7 Nit1 Nlgn2 Nnt Nomo1 Notch2 Npc2 Nrep Nsdhl Nudt7 Oas1k Orm1 Ostf1 Pabir1 Pacc1 Pah Papss2 Park7 Pecr Pfkfb1
Pgam1 Pgap6 Pgrmc1 Pigr Pklr Plpp3 Pc Pon1 Pon2 Popdc2 Ppif Prkd3 Psmd2 Psmd4 Ptpn11 Pts Pxmp2 Pyroxd2 Rab5if Rarres2 Rbbp6 Rcl1 Rdh7 Retsat RGD1309362
RGD1565157 Rhot1 Rnase4 Rnf130 Rps3a Rps6 RT1-Da Sc5d Scn4a Sdhb Sdhd Selenbp1 Selenop Serpina3c Serpind1 Sert1 Slc10a1 Slc25a20 Slc37a4 Slc38a4 Slco2b1 Smim14 Smpd1 Snw1 Sparc
Sptbn1 Srd5a1 St3gal6 Stac3 Stap2 Stard10 Stat2 Stmp1 Stt3b Sult1a1 Sult2a1 Tacr1 Tbca Tcp1 Thada Tmem14c Tmem150a Tmem183a Tmem256 Tmpo Tpcn1 Tram1 Tsen34 Tspan31 Ttc13
Txn1 Ugp2 UGT1A6 Upb1 Uqcrh Usp18 Usp33 Vdac2 Vdac3 Vps51 Wbp1l Wsb2 Xpo7 Yipf1 Zc3h15-ps3 Zfand6 Zfhx4

Set: Closantel-22 mg/kg in CMC-Rat-Liver-3d
